Gene list: CPC016 A549 24H-u 18666a-10.0
Species: Homo sapiens
Database: Enrichr library LINCS L1000 Chem Pert
Set type: genes differentially expressed after treatment with a drug or compound
Resource: https://clue.io/

Up-regulated or higher (57):
- ABL1 (ABL proto-oncogene 1, non-receptor tyrosine kinase)
- AKIRIN2-AS1
- AKR1A1 (aldo-keto reductase family 1 member A1)
- ALMS1 (ALMS1 centrosome and basal body associated protein)
- ANKRA2 (ankyrin repeat family A member 2)
- API5 (apoptosis inhibitor 5)
- APMAP (adipocyte plasma membrane associated protein)
- ARHGAP28 (Rho GTPase activating protein 28)
- ATRX (ATRX chromatin remodeler)
- BATF (basic leucine zipper ATF-like transcription factor)
- BHLHE40 (basic helix-loop-helix family member e40)
- CA12 (carbonic anhydrase 12)
- CACYBP (calcyclin binding protein)
- CASQ2 (calsequestrin 2)
- CBFA2T2 (CBFA2/RUNX1 partner transcriptional co-repressor 2)
- CCDC22 (CCC complex scaffolding subunit CCDC22)
- CCL8 (C-C motif chemokine ligand 8)
- CDC14B (cell division cycle 14B)
- CDC20 (cell division cycle 20)
- CDK2 (cyclin dependent kinase 2)
- CFAP45 (cilia and flagella associated protein 45)
- CHRDL1 (chordin like 1)
- CIZ1 (CDKN1A interacting zinc finger protein 1)
- CLCN7 (Cl-/H+ antiporter 7)
- CLPX (caseinolytic mitochondrial matrix peptidase chaperone subunit X)
- CLTA (clathrin light chain A)
- CR2 (complement C3d receptor 2)
- CYP2A7 (cytochrome P450 family 2 subfamily A member 7)
- CYP2E1 (cytochrome P450 family 2 subfamily E member 1)
- DHRS9 (dehydrogenase/reductase 9)
- DLGAP1 (DLG associated protein 1)
- DLGAP4 (DLG associated protein 4)
- DNAJC22 (DnaJ heat shock protein family (Hsp40) member C22)
- DNAJC9 (DnaJ heat shock protein family (Hsp40) member C9)
- DOCK6 (dedicator of cytokinesis 6)
- DSG2 (desmoglein 2)
- DTL (denticleless E3 ubiquitin protein ligase adapter)
- EEF1D (eukaryotic translation elongation factor 1 delta)
- EP400 (E1A binding protein p400)
- ETS2 (ETS proto-oncogene 2, transcription factor)
- EXT1 (exostosin glycosyltransferase 1)
- GHR (growth hormone receptor)
- GMNN (geminin DNA replication inhibitor)
- GNB5 (G protein subunit beta 5)
- GPR12 (G protein-coupled receptor 12)
- HLA-DRA (major histocompatibility complex, class II, DR alpha)
- INF2 (inverted formin 2)
- IREB2 (iron responsive element binding protein 2)
- ITGA8 (integrin subunit alpha 8)
- ITGBL1 (integrin subunit beta like 1)
- KARS1 (lysyl-tRNA synthetase 1)
- MSH6 (mutS homolog 6)
- NAXD (NAD(P)HX dehydratase)
- NOTCH1 (notch receptor 1)
- PMAIP1 (phorbol-12-myristate-13-acetate-induced protein 1)
- TMEM258 (transmembrane protein 258)
- ZNHIT3 (zinc finger HIT-type containing 3)

Down-regulated or lower (39):
PPP1R14B, LSM14A, SLC38A7, SIKE1, SLC30A10, EHD2, SRC, BIRC3, POU4F2, ERC2, HNRNPH2, PLXNA1, NPHP4, RPL18, SLC29A1, ST7, SPN, RRN3, BICD2, ECPAS, TCF12, ADAMTS7, FOXG1, HTATSF1, GPAA1,
PODXL, PLXDC1, SOD2, ACTL7A, KIAA0319L, SSTR3, CTRB2, SLC22A1, NTRK2, RFPL2, CALU, PLSCR2, GDI2, CAD
